Organism: Homo sapiens
Source: CM4AI KOLF21J CRISPRi Gene Perturbation Atlas, Harmonizome

Up-regulated genes (256):
ABCA10 ABHD16B ADGB AHSG AIPL1 AKR7A3 ALDH16A1 ALDH6A1 AMIGO3 ANGPTL7 ANKRD20A1 APC2 AQP1 ARGFX ARID1B ASB10 ATOH7 ATOH8 BARX2 BPIFB4 C22orf31 C2orf76 C7orf57 C8orf74 CABP4
CABP7 CACNG3 CASP4 CCDC152 CCDC70 CCDC83 CCNI2 CCR9 CD82 CDCP2 CDHR5 CDSN CEACAM21 CEP19 CFI CHORDC1 CILK1 CIMIP4 CIMIP5 COLEC10 CRH CYBB CYP3A43 CYSLTR1 DBH
DBX2 DDI1 DGAT2L6 DHH DORIP1 DRD5 DUOXA1 DYRK1B ECM2 ERAP2 EXOC1L FAM135B FAM222A FAM25G FGF17 FGFBP2 FNDC9 FOXC1 FRZB FYB2 GIMAP2 GNAT3 GOLGA8T GPS2 GPX5
GRHPR GRIA2 GRID2IP GSDMC GTPBP4 GTSE1 H2BC3 H4C15 HBG2 HDAC5 HLF HMGCLL1 HORMAD2 HTR1B IDI1 IFITM5 IL12RB1 IL16 IL25 IL5RA ING3 IP6K3 ISLR2 ITIH2 ITK
ITPKA KCNA5 KCNA7 KCNE4 KDELR1 KLHL30 KLHL41 LBX2 LCN15 LDHB LIMK1 LITAFD LRRC46 LSP1 LTB4R2 LY96 LYST LYZL4 MCIDAS MEI4 MEOX1 MFAP5 MOBP MROH2A MRPL39
MSLN MT3 MTCP1 MVK MYCN MYF6 MYLK2 NAA40 NCR3 NFATC1 NKX6-1 NMBR NPAP1 NPIPA8 NRAP NRG1 NRROS NUGGC NUP62 NWD1 NXF2B NXPE2 OCM OLIG1 OR1G1
OR1L6 OR1L8 OR52N1 OR7A17 OTUD6A OXNAD1 PAQR6 PBOV1 PBXIP1 PCDHAC1 PCK1 PFDN4 PGAM4 PGLYRP4 PIWIL1 PIWIL3 PLA2G4E PLVAP PLXND1 POLR1C PPP1R16A PRR20G PRSS41 PRSS57 PSAT1
PTPRC RAB40AL RABEP1 RBBP8NL RFPL3 RGS21 ROR2 RS1 RTKN SCAND3 SCNN1B SCP2 SDAD1 SDS SEC61G SERPINA11 SERTM2 SHMT2 SIGLEC15 SIGLEC16 SIGLECL1 SIX3 SLC1A7 SLC23A2 SLC25A3
SLC2A5 SLC38A3 SLC4A9 SLC5A7 SLC6A4 SLC7A3 SLC7A9 SLFN12L SPMIP3 SRL SSTR3 STAP1 STING1 SUCLG1 SUPT20HL1 SYCP2 TAS2R13 TAS2R46 TCF23 TCN1 TEX11 TFCP2 TGM3 THSD8 TMEM132D
TMEM235 TMEM38B TMEM87B TMEM89 TNFSF13B TPPP3 TRAT1 TREH TRIM73 TRPV3 TTC16 TUBB3 TYRP1 USP26 USP48 UTS2 VMO1 VWA5B2 WDR64 WFDC10A WRAP73 XCL1 ZAN ZBED5 ZGRF1
ZNF250 ZNF292 ZNF467 ZNF541 ZNF749 ZNF831

Silenced gene: MIEF2
